Gene set: Zeranol
Species: Homo sapiens
Database: Enrichr library LINCS L1000 Chem Pert Consensus Sigs
Set type: genes differentially expressed after treatment with a drug or compound
Resource: https://maayanlab.cloud/sigcom-lincs/#/Download

Up-regulated or higher (245):
KLK5, SCEL, KLK8, WFS1, BCL11B, PIP, CHD4, KLK7, ARL4A, NCOA2, PLTP, ELK3, SPRR1B, GSDME, YWHAZ, ITM2A, NR4A1, RAP2A, ADD3, WBP11, RAB38, SLC2A3, ALB, NT5E, TUT7,
CD44, EZR, PDK4, UBR5, MLF1, PPP3CA, DKK2, MMP10, RNF43, COL6A2, MGP, RRAD, TES, FERMT1, CEP55, APOBEC3B, FGFR3, SOX9, IFI27, SERPINB3, SARAF, SCGB2A1, LAMC2, SRSF11, COL15A1,
CLDN1, RUNX3, PMEL, RUNX1T1, MAGEA6, CAMKK2, FAM3C, GLG1, FOSB, ABL1, NPTN, UBR7, TUBB2A, RIMS3, NOTCH2, PALMD, APOD, DRC9, SFRP1, TSPAN8, BRD2, HMMR, SPAG1, RBP1, MCTP1,
SQLE, CST6, EFHC1, P4HTM, PAWR, IL27RA, FKBP11, PDLIM1, DDR2, TOX3, NR4A2, POR, EFHD2, REG3A, MAFB, COL1A2, CAPN2, APOB, NASP, KLF4, F2RL1, COL9A3, NTRK2, ANG, TAF15,
ZBTB38, ANO1, COL16A1, ENC1, SYNE2, INPP5A, HNRNPA2B1, UBE2D1, ADAMTS1, ANXA5, OVGP1, CYCS, PDGFRA, UAP1, MYB, SORBS2, SERPINA1, HSPA6, CDH1, NBL1, TPPP3, DCBLD2, MAD1L1, CDK5RAP3, SDCBP,
ATP1A1, CREB3L2, OGN, CRELD2, INSIG1, DEGS1, EREG, TUBA1A, BAG2, CANT1, LGALS3, PER1, CEACAM6, PRSS12, PDCD4, TMEM45A, FMOD, TNFAIP3, ALDH1A1, RDH11, TM9SF3, MXRA5, HLA-DRB1, CDC20, KRT23,
SLC19A2, IFI16, SLC35F2, PAPSS1, RNF128, BCHE, AEBP1, TMEM50A, CRISPLD2, APOA2, KIF20A, PBX1, ABR, BEX1, CTSC, TLR4, SERPINB2, ASGR1, ALDOB, SUN1, MAOA, PTPRN2, SOBP, DUSP1, NPIPA1,
VDR, CSNK1A1, TM4SF1, KLHL21, OLFM4, PKP1, PEG3, EFNB2, SMS, TMPRSS3, E2F2, MATN2, GPX2, MAGEA3, F2R, FAIM, DDX24, PCSK5, PRR7, CXCL1, RRP12, IL7, IGFBP1, AZIN1, TMT1A,
PLA1A, KRT6B, AKAP12, ANXA6, FCGBP, PRKAR1A, FABP1, GEM, HNRNPR, TFF3, NBPF10, GOLGA8H, PRKCZ, TCN1, AHNAK, LAPTM4B, NUP85, CELF2, UPF3A, DCLK1, PBXIP1, ZNF331, APOA1, HMGB2, MAGEA12,
CLEC11A, LGR5, TMC5, IMPA1, TFCP2, IQGAP2, ALCAM, GGA1, NAV2, UTP14A, CHN2, SHTN1, SORD, TFPI2, EIF4A3, MTSS1, STEAP1, CDKN1B, STK17A, NIPSNAP2

Down-regulated or lower (240):
AASDHPPT, ACAA1, ACOT13, ACYP2, ADM, AKAP7, AKR1C1, AKR1C2, AKR1C3, ALOX5AP, AMIGO2, ANGPT1, ANOS1, APOC1, AQP3, ARMCX1, ARMCX3, ASNS, ASPA, ASS1, ATP1A2, ATP1B2, ATP5MC3, ATP5MG, BAALC,
BAG1, BBOX1, BCL7A, C3, CA2, CA4, CAMP, CASP10, CD177, CD300A, CD52, CD53, CDH19, CEMIP, CFB, CHAC1, CHEK2, CHI3L1, CHI3L2, CLIC5, CNPY3, COX5A, COX5B, COX7A2, COX7A2L,
COX7B, COXFA4, CP, CRK, CTNNB1, CUL2, CXCL10, CXCL11, CXCL12, CXCL13, CYB5A, DCK, DCUN1D4, DENND1B, DEPP1, DKK1, DLD, DNAJA3, DNAJB9, DNM1L, DOK5, DPP8, DSE, EEF1E1, EIF2S3,
EMX2, ERBB2, ERBB4, ETFA, EVI2A, FABP7, FAM107A, FAM13A, FEZ1, FLRT3, FLT3, FPGS, FRZB, GMFB, GNAS, GNG10, GPM6B, GSTO1, HACD1, HBB, HBD, HEATR1, HEBP2, HIGD1A, HILPDA,
HINT1, HLX, HOXD1, HPCAL1, HPGD, IDO1, IFI30, IFIT5, IMP3, ITGAE, L1CAM, LAMP3, LAPTM5, LDHB, LEPR, LPAR6, LPIN1, LRRN3, LST1, LTB, LTF, LY86, MAIP1, MAMLD1, MAP7,
MBOAT7, MECOM, MFAP3L, MIS12, MME, MREG, MRPL15, MRPL22, MRPL46, MRPS15, MRPS16, NDUFAB1, NDUFB3, NDUFB6, NDUFS4, NIF3L1, NME4, NNMT, NOTCH1, NPTX2, NQO2, NRCAM, NUP210, OLA1, OPTN,
PAM16, PDZD2, PFDN4, POLE3, POLR1D, PPBP, PRDX2, PRP4K, PRPF4, PSAT1, PSMA7, PSMD5, PTGDS, PXDN, RAB32, RARRES2, RFTN1, RHBDF1, RPL14, RPL35, RPL36, RPRD1A, RSL1D1, RSL24D1, RTN2,
S100A8, S100A9, S1PR1, SC5D, SCAF4, SCD5, SERPING1, SFXN1, SHB, SIDT1, SKP1, SLC1A3, SLC29A3, SLC2A5, SLC6A8, SLPI, SMAD4, SMYD3, SNRNP25, SNRPD2, SOD2, SORL1, SPINK2, SSR4, SSX2IP,
STAT4, STK38L, STUB1, SULF1, SUPV3L1, SYNDIG1, TCIM, TENT5A, TFPI, TGM2, TIMM8B, TIMM9, TMEM126B, TMEM140, TNFAIP2, TNFSF10, TNFSF4, TNIP1, TOMM22, TPM4, TREM2, TSC22D1, TSEN34, TUBD1, TXNDC9,
TYROBP, UQCR11, UQCRQ, UROS, UXT, VAMP8, VCAM1, YTHDF1, ZNF281, ZNF415, ZNF423, ZNF512B, ZNF586, ZNF91, ZW10
